Organism: Homo sapiens
Source: Harmonizome dataset LINCS L1000 CMAP CRISPR Knockout Consensus Signatures
Set type: gene perturbation
Association: gene-gene associations by differential expression of gene A following perturbation of gene B
Measurement: gene expression by L1000 assay

Increased expression (250):
WT1, TXNDC9, LAPTM4B, GNAS, RPIA, AKR1C3, MEIS1, PPBP, SDC1, EMX2, SELENOP, NVL, TIMM9, HMGB3, DCUN1D4, IGFBP2, GAS1, POGLUT2, AKR1C2, XPO7, GGH, ITGB3BP, CTSK, LCN2, DLGAP5,
SLC15A2, BCHE, MUC16, CXCL14, PRKD3, AKR7A2, COL4A5, ALDH1A3, KLHL23, CLC, FABP1, HMGCS1, SLC35E2B, EHF, PCK1, PCCA, MEIS2, AKR1C1, CDC42EP3, CCNA2, PPP3CB, TCFL5, FBXO21, DCXR, CAD,
RPS5, STOM, ST6GAL1, BIRC5, SLC5A6, SEMA4C, ICMT, SKP2, ACP6, PPP2R5C, SLC2A4RG, NBPF10, SFRP1, IFRD2, FKTN, SERPINE2, CEACAM6, LRRC17, NUSAP1, FAM162A, FASN, ARID4A, GINS1, RNF167, TSEN2,
FAM30A, TYRP1, GPD1L, NQO2, NDRG2, HLA-DOB, VANGL1, CKAP2, CXCL12, NPRL2, PIN1, CLIC5, NETO2, VBP1, SPTSSA, SLC6A8, SUCLG2, CASP1, DENND2B, ABCC4, SRP9, ADAM28, LOXL1, CDKN3, TRMT5,
ALDH7A1, CCNG1, CCNB2, FBXW2, PTPN4, HADHA, PBX1, LDLRAP1, TGFBR3, CRIP2, RARRES1, DHFR, RNASEH2A, CDH2, PFN2, OLFM4, TIPRL, COL4A6, PIMREG, SORL1, ALDH3A2, HBD, RNASE1, ID4, EPHX1,
S100A9, TMEM14B, PTPRO, RNF130, FBXO5, TFDP1, CLCA1, COLEC12, HMMR, ISOC1, CBR3, MYH10, SRM, C7, SPON1, FOXC1, SCNN1A, DEFA4, SETMAR, MARCKS, DDHD2, RPP40, SATB2, PSAT1, DPYD,
FAM120A, PIP5K1B, ENOSF1, FLRT3, CCT4, SACS, RCN2, ADGRL2, EAF2, NR2F1, TXNIP, PLPBP, BCL11A, NHS, DHCR24, ELOVL6, HOPX, CDH3, VPS72, SOCS5, APIP, FLOT2, DHCR7, ASPM, USP1,
ZSCAN31, PRDX4, ANGEL2, KIF11, CETN2, HLTF, AOX1, GMDS, SLC47A1, C1QTNF3, GLDC, PRKACB, FAM171A1, CFI, TRIP13, EPHB2, MOXD1, TPX2, TBC1D31, IMPDH2, TNFRSF17, TARDBP, INPP4A, PRR5L, ADH1B,
RNF144A, FBXO9, LIPT1, CYP4F3, RFC3, HSDL2, LDOC1, ST6GALNAC5, SPCS3, ALPL, S100A8, NT5DC2, SEPHS1, VTCN1, FBXO28, CENPF, GUCY1B1, TOMM34, CDCA4, ADGRA3, THOC7, ASF1B, IDO1, CADPS2, PRRC2A,
TBC1D9B, MTHFD1, RLIG1, SEMA3C, LAMP5, GLG1, SVIL, CLGN, LSM3, SPCS1, ENTPD6, RPL10A, GNAO1, GNG10, TTC19, AURKB, TTC3, PRMT2, GANAB, IGF1, BMI1, ESR1, ATP10B, ACOX2, FAM3C

Decreased expression (250):
HSPB8, SPINK1, HSPA1A, ATF3, SLC2A3, CHIC2, STC2, GADD45A, EZR, SULT1C2, MET, HMOX1, GPRC5A, CRIP1, ACSL1, CRYAB, RHOB, DDIT3, MAP4K4, ISG20, PPFIBP2, KRT19, DSP, ITGA5, EMP1,
C1S, PDLIM4, PLAAT3, IRS2, S100A11, HBEGF, KRT14, RETREG1, PPP1R15A, MYBPC1, ADIRF, HSPB1, SOX9, RHOF, GABARAPL1, PLK2, TRAPPC3, COX7A1, IL1R2, H2BC5, SNAP25, TFF1, KRT17, COBL, TRIB3,
PMAIP1, BTG1, GNA11, TPPP3, KLF6, JUNB, BMP2, FGA, RGCC, PHLDA1, CDH1, HTATIP2, CA12, SPINT2, BEX1, FN1, CD55, TBX3, KCNJ16, GLRX, EGR1, BIK, SORBS2, CHI3L2, TTC39A,
ALOX5AP, DNAJB2, CA2, ZFP36, TM4SF4, DHRS2, POSTN, TGM2, PWP1, CTNNAL1, TM4SF1, DUSP1, PDE4DIP, SLC2A1, ARG2, IL6, RBM47, EFNA1, ABHD3, JMJD6, AGT, GAB2, CCP110, ALDH1A1, DUSP5,
HOXC6, PLA1A, KRT18, DKK1, RRAGC, NDRG1, CXCL8, ZMYM2, SLC7A7, YWHAH, ISG15, KRT15, FGB, BAG3, S100A10, F13A1, SERPINA1, ANXA2P2, CHAC1, NUPR1, FXYD5, ENPP2, CAVIN3, TSPO, VNN1,
TOB1, HERPUD1, MYRF, DDX42, CDKN1A, HSPA6, TUFT1, TNIP1, AZGP1, JMJD1C, MXRA5, RAPGEF5, MAP1LC3B, CPM, PLXND1, APOLD1, ADM, SH3TC1, TIPARP, PMP22, GADD45B, WASHC4, SERPINB1, PGGHG, SCPEP1,
GLIPR1, MYO6, CCNG2, CXCL5, MAFF, ANO1, PLAUR, UPP1, S100A4, P4HA2, H2BC12, SERPINB9, ATP6V1C1, HSPA5, TESC, NRIP3, XBP1, CXCL13, SOD2, FOXO1, ACAA1, NNMT, DUSP10, ARMCX3, TMEM176B,
ITGAM, MSMB, ABHD4, CD34, HSPA4L, IKBKE, NEFM, FMOD, DOCK9, MT1X, IL1RN, MID1IP1, ELF1, MAGEB2, VAMP8, NT5C2, NID2, NPC1, HSPH1, FGG, MAP1A, P3H2, TFF2, NUDT9, PCSK5,
TTR, CYP4B1, LSM5, GLA, SEMA6A, TSC22D2, PTPRE, NPIPB3, MED13, TG, FLT1, ARHGDIB, RNF19B, EEF1A2, IFI6, CALCA, PLIN2, ADGRG2, CTSE, ADRB2, SLC2A5, MBNL2, ATP8B1, SSX1, MTCL1,
PALLD, ERBIN, PAPSS2, LAMB3, NEU1, ARL14, BIRC3, SPR, HK2, TFF3, PLEKHA5, SDC4, TPST2, HMGCS2, TRAF3IP2, NRCAM, MGLL, PLEK2, COL5A2, MYOF, LRRC32, RAB7A, STAT6, HIRA, KRT13

Set: FKBP11
FK506 binding protein 11, 19 kDa. FKBP11 belongs to the FKBP family of peptidyl-prolyl cis/trans isomerases, which catalyze the folding of proline-containing polypeptides. The peptidyl-prolyl isomerase activity of FKBP proteins is inhibited by the immunosuppressant compounds FK506 and rapamycin (Rulten et al., 2006 [PubMed 16596453]).[supplied by OMIM, Mar 2008] (NCBI Entrez Gene Database, 51303)
Link: https://ncbi.nlm.nih.gov/gene/51303
